Gene list: CPC014 SKB 24H-s1064-10.0
Species: Homo sapiens
Database: Enrichr library LINCS L1000 Chem Pert
Set type: genes differentially expressed after treatment with a drug or compound
Resource: https://clue.io/

Up-regulated or higher (24):
- ADCK2 (aarF domain containing kinase 2)
- CCHCR1 (coiled-coil alpha-helical rod protein 1)
- BIN3 (bridging integrator 3)
- DCAF6 (DDB1 and CUL4 associated factor 6)
- ETHE1 (ETHE1 persulfide dioxygenase)
- DNTTIP2 (deoxynucleotidyltransferase terminal interacting protein 2)
- ALG6 (ALG6 alpha-1,3-glucosyltransferase)
- AKR1C1 (aldo-keto reductase family 1 member C1)
- APRT (adenine phosphoribosyltransferase)
- DDX23 (DEAD-box helicase 23)
- ATXN7L1 (ataxin 7 like 1)
- NAXD (NAD(P)HX dehydratase)
- EPB41L1 (erythrocyte membrane protein band 4.1 like 1)
- B4GALT7 (beta-1,4-galactosyltransferase 7)
- ADAMTS12 (ADAM metallopeptidase with thrombospondin type 1 motif 12)
- TMED10 (transmembrane p24 trafficking protein 10)
- CLINT1 (clathrin interactor 1)
- ARHGAP26 (Rho GTPase activating protein 26)
- TMEM97 (transmembrane protein 97)
- FAM53C (family with sequence similarity 53 member C)
- NALF2 (NALCN channel auxiliary factor 2)
- IDH2 (isocitrate dehydrogenase (NADP(+)) 2)
- GYG2 (glycogenin 2)
- MTF2 (metal response element binding transcription factor 2)

Down-regulated or lower (21):
ALDH7A1, APOE, ARHGAP25, ASIC2, BCL7C, CCND2, CYP51A1, DVL1, FAM149B1, FAM234B, FKBP4, FOSL1, FXYD3, GFAP, GOLGA2, GSTM1, PRAF2, PRKX, PTMA, SPICE1, TM4SF1
